Set: CPC006 A549 6H-tg101348-11.1
Species: Homo sapiens
Database: Enrichr library LINCS L1000 Chem Pert
Set type: genes differentially expressed after treatment with a drug or compound
Resource: https://clue.io/

Up-regulated or higher (178):
ABHD5, ABI2, ABI3BP, ACO2, ADCY3, ADCYAP1, ADGRL4, AHCYL2, AICDA, AK2, AKAP13, AKR1C2, ALPK1, ANAPC5, AP3D1, APAF1, APRT, AQP4, ARL6IP4, ATAD2, ATF4, BAX, BCL7C, BHMT2, BIN3-IT1,
BIRC2, BUB1, C1GALT1, C1orf116, C2CD2L, C5, CACNA1D, CALCRL, CALD1, CAMK2B, CAPN10, CAPN9, CBLL1, CCKBR, CCND2, CCNF, CCT6A, CD80, CDC14A, CDC25A, CDK16, CEP104, CFAP298, CFH, CFI,
CGA, CHCHD7, CIZ1, CLASP2, CLDND1, CLEC10A, CLEC4A, CLTA, CNOT1, CNPPD1, COCH, COL14A1, CRADD, CRAT, CRISP1, CS, CSAD, CTAGE11P, CTDSPL, CTTN, CUL5, CYP46A1, DCAF11, DERA, DHRS12,
DNAJC6, DRG1, DSTNP2, DYRK2, EEF1D, EI24, ELP4, ENPP1, EPOR, ETHE1, ETV2, EXT2, FAM182B, FAM53C, FBN1, FBXL12, FBXO24, FICD, FOSL2, FOXN1, FRS2, FZD9, GALR2, GAR1, GATD3,
GET3, GNL3L, GOLGA1, GPER1, GTF2H3, GZMH, H2BC4, HBS1L, HCG4B, HDGFL3, HIGD1B, HIGD2A, HMOX2, HOMER3, HRH3, HUS1, INKA2, ITIH3, ITIH4, JUN, KCNJ5, KCNK1, KIF15, LSM14A, MAP3K4,
MYNN, NOL3, NOP14-AS1, NOTCH1, NPY, NR0B1, NR0B2, NSG2, ODR4, OGDH, OXA1L, OXSR1, P4HA2, PACSIN3, PAGR1, PIK3R3, PNP, PPIG, PRNP, PTGDR, PTGES, RAD50, RASGRF1, RENBP, RHOV,
RTCB, SDHAF3, SKP1, SORBS3, SPATA2, SZRD1, TAF1A, TAOK2, TASL, TBX2, TCF12, TCTA, TLCD3A, TMEM259, TRAPPC11, TRAPPC3, TRIM13, TWF2, VCAM1, VWA7, WASHC3, WIPI1, XK, ZNF83, ZNF862,
ZNF91, ZWINT, ZXDB

Down-regulated or lower (161):
MTCL1, ATP6V1D, GNA11, CHD8, GABRB1, CEP85, EPS8, BCR, DMAC2L, AP1M2, ADCY2, CDKN1C, IL21R, PGM1, HLTF, MST1R, TSPAN4, CBS, CACNB1, TIMM9, LITAF, SATB1, ACAA2, POP4, CCL5,
XBP1, CCDC68, PLXNA1, FNBP1, TSKU, CREB1, CASP3, BATF, GAD1, GABRR2, SSTR3, H2BC8, SLC5A6, RFX5, CLN3, CTNS, AOX1, LPGAT1, RGS10, IL16, CHPF2, AGFG2, DSG2, FAM149B1, SHLD2,
CYP4A11, AMH, HEBP1, OPLAH, GIP, CLDN7, LDB3, RPAP1, AURKA, HNRNPAB, C11ORF48, BBS4, FGF2, ZNF148, CCL18, CRB1, MAP2K4, DSCC1, RPL18, AKR1B1, BCL6, NPBWR2, AKR1C1, COPB2, CRYGB,
ACKR2, ATP6V1C1, CYTH1, B3GALT1, PHKB, TIAM1, CDC42EP2, EHMT1, NSD2, ASB4, GPX7, DPF2, SLF2, FXYD7, AGFG1, DKK3, UGCG, CD81, APEH, ITGB3BP, BAHCC1, BLTP1, GRIA3, TAFAZZIN, GAPDH,
ARMC9, NRAS, AMIGO2, CCDC15, ARHGAP25, MAPKAPK2, PMP22, ASIC2, EHD1, ADM, PCLAF, SLC22A1, BMP6, OCEL1, DHRS9, GTF2E2, NOC2L, DENND1A, TCERG1, GGA1, ACSBG1, PIP4K2A, BBIP1, DCHS1, HS6ST1,
RPA3, LAMA3, CD6, MCTP1, KCTD5, AQP8, NPC1, ARHGAP33, SH3BP5, BNC2, DPP6, SPDL1, DDR1, NMT1, ALX3, CALM1, EIF1AX, PLEKHH3, HLF, AMMECR1, COPZ1, JPT2, GJA5, C14orf93, CHL1,
ABHD2, ITGA6, CACNA1I, CDC27, DPH2, ANKRD12, EP300, HHLA1, ARHGAP28, CISD1, ARID5B
